Organism: Homo sapiens
Source: Harmonizome dataset CMAP Signatures of Differentially Expressed Genes for Small Molecules
Set type: small molecule perturbation
Association: gene-small molecule associations by differential expression of gene following small molecule perturbation
Measurement: gene expression by microarray

Increased expression (99):
ALS2CL, APOM, ATF7, ATG10, AURKA, BAZ2A, BIN1, BMP2, CA1, CAMKK2, CAMSAP1, CAMSAP2, CBR3, CCL20, CEP68, CIAO3, CMAHP, COL4A2, COLQ, DDR1-DT, DEFA6, DGCR8, EFNA5, FANCA, FCAR,
FGF4, FLOT1, FLRT1, GK, GK3, GPATCH4, H2BC8, HIF1AN, HOXA6, ICA1, IGF2-AS, IKZF4, IL17RC, IL36G, IL5RA, KCTD2, LMF1, LOC257152, LSM14B, MAGEA5P, MAP4K1, MEF2C, MEFV, MET, MMP26,
MS4A4A, NDUFA2, NEBL, NECTIN2, NF2, NUMA1, OAS2, OPTN, OR2S2, OR7A10, OTULINL, PALLD, PEX26, PGCKA1, PHLDA1, POU2F2, PRKAR2A, PTPN13, PYCR3, RAB6A, RAPGEFL1, RECQL5, RUNX1, SAMD4A, SERPINE2,
SGCD, SIRPB1, SLC22A17, SLC25A23, SLC66A1, SNAP25, SP140, SPOCK2, SPTB, STX2, SYT2, TAAR3P, TAP2, TAPT1, TIMELESS, TJAP1, TMEM144, TNFRSF10D, TSPYL2, TULP1, UBR4, VPS13B, ZFTRAF1, ZKSCAN8

Decreased expression (99):
A2M, ACADS, AEN, ANKH, APOBEC2, ASPN, ATP8B2, BCL2L2, BTF3P12, C1RL, C6orf47, CCDC85C, CD34, CDK3, CDKL3, CES3, CFP, CIC, CIDEB, CILP, CSGALNACT1, CYP17A1, DGKG, FBP1, FICD,
GABRB2, GABRR2, GNG7, GNL3LP1, GPATCH2, H2AC8, H2BC10, HOXC8, IDI2-AS1, IFT56, IPPK, KCNMB3, KCNMB4, KHDRBS3, KRT8P12, LOC729164, LY6E, LY6G6C, LZTS3, MAP3K1, MAPKBP1, MCC, METTL25B, MOB3B, MTHFSD,
MTNAP1, MYOZ3, NECAB3, NFKBIL1, NHEJ1, NRGN, NTSR1, OXCT2, PARP12, PCOLCE2, PDLIM2, PGGT1B, PIK3C2B, PLTP, PRR7, PRSS53, RASAL1, RELB, RNF122, SCGB2A2, SCUBE3, SHARPIN, SIL1, SLC22A14, SLC2A8,
SLC68A1, SOX12, SPINK2, SPINT1, STEEP1, STX5, SV2A, TAB1, TAF15, THBS3, TMEM212, TMEM53, TNFRSF12A, TOLLIP, TRAF2, TRPC4AP, TTC23, WNT10B, ZBTB25, ZDHHC14, ZKSCAN3, ZNF10, ZNF749, ZSCAN31

Gene set: sparteine-2134
